Organism: Homo sapiens
Source: Harmonizome dataset LINCS L1000 CMAP Signatures of Differentially Expressed Genes for Small Molecules
Set type: small molecule perturbation
Association: gene-small molecule associations by differential expression of gene following small molecule perturbation
Measurement: gene expression by L1000 assay

Increased expression (73):
- FMO3 (flavin containing dimethylaniline monoxygenase 3)
- TOB1 (transducer of ERBB2, 1)
- HAPLN1 (hyaluronan and proteoglycan link protein 1)
- PIK3R1 (phosphoinositide-3-kinase regulatory subunit 1)
- MT1H (metallothionein 1H)
- ZBTB18 (zinc finger and BTB domain containing 18)
- PTCH1 (patched 1)
- CXCL8 (C-X-C motif chemokine ligand 8)
- ANXA3 (annexin A3)
- NFIL3 (nuclear factor, interleukin 3 regulated)
- JUN (Jun proto-oncogene, AP-1 transcription factor subunit)
- PDE4DIP (phosphodiesterase 4D interacting protein)
- CEP57 (centrosomal protein 57)
- MT1X (metallothionein 1X)
- NR4A1 (nuclear receptor subfamily 4 group A member 1)
- G0S2 (G0/G1 switch 2)
- PTP4A3 (protein tyrosine phosphatase 4A3)
- MX1 (MX dynamin like GTPase 1)
- TPM2 (tropomyosin 2)
- DUSP2 (dual specificity phosphatase 2)
- CNPY3 (canopy FGF signaling regulator 3)
- FOS (Fos proto-oncogene, AP-1 transcription factor subunit)
- AQP9 (aquaporin 9)
- ADH1B (alcohol dehydrogenase 1B (class I), beta polypeptide)
- TAF1D (TATA-box binding protein associated factor, RNA polymerase I subunit D)
- 1060P11.3
- COL6A2 (collagen type VI alpha 2 chain)
- MMP9 (matrix metallopeptidase 9)
- CCN1 (cellular communication network factor 1)
- IGFBP7 (insulin like growth factor binding protein 7)
- FOSB (FosB proto-oncogene, AP-1 transcription factor subunit)
- BTG2 (BTG anti-proliferation factor 2)
- SFN (stratifin)
- INSIG1 (insulin induced gene 1)
- MT1M (metallothionein 1M)
- MTMR2 (myotubularin related protein 2)
- PROM1 (prominin 1)
- GPR88 (G protein-coupled receptor 88)
- MT1E (metallothionein 1E)
- IGHM (immunoglobulin heavy constant mu)
- RPL27A (ribosomal protein L27a)
- ZSCAN18 (zinc finger and SCAN domain containing 18)
- EGR1 (early growth response 1)
- EGR3 (early growth response 3)
- ATP6V0E1 (ATPase H+ transporting V0 subunit e1)
- LAMP5 (lysosome associated membrane protein 5)
- TF (transferrin)
- IFITM1 (interferon induced transmembrane protein 1)
- DDIT3 (DNA damage inducible transcript 3)
- PLBD1 (phospholipase B domain containing 1)
- DKK3 (dickkopf Wnt signaling pathway inhibitor 3)
- ANKRD49 (ankyrin repeat domain 49)
- MRE11 (MRE11 double strand break repair nuclease)
- DSP (desmoplakin)
- CCL4 (C-C motif chemokine ligand 4)
- GADD45A (growth arrest and DNA damage inducible alpha)
- MT2A (metallothionein 2A)
- MT1F (metallothionein 1F)
- TUSC3 (tumor suppressor candidate 3)
- ZBTB10 (zinc finger and BTB domain containing 10)
- ATF3 (activating transcription factor 3)
- CTH (cystathionine gamma-lyase)
- SERPINA3 (serpin family A member 3)
- MT1G (metallothionein 1G)
- RPS11 (ribosomal protein S11)
- HSPA6 (heat shock protein family A (Hsp70) member 6)
- NR1D2 (nuclear receptor subfamily 1 group D member 2)
- UCP2 (uncoupling protein 2)
- MICAL2 (microtubule associated monooxygenase, calponin and LIM domain containing 2)
- KRT19 (keratin 19)
- GADD45B (growth arrest and DNA damage inducible beta)
- THBS2 (thrombospondin 2)
- CSRP1 (cysteine and glycine rich protein 1)

Decreased expression (49):
SLC6A8, RARRES1, TIMP3, ECH1, MAP7, NNMT, EPAS1, ANXA2, SLC39A6, LOX, OSBPL1A, GJA1, TAX1BP3, DAB2, RAD51C, ESM1, EPB41L3, SAT1, CLCN3, UCHL1, DKK1, STAB1, MTUS1, ENPEP, CLIC4,
CTNND1, SLC17A3, TIE1, ASPA, EMX2, PODXL, CAST, ALDH1A1, MYOF, ECM1, IGF1, COXFA4L2, C3, CD9, CA2, SPTSSA, CDK14, VSNL1, TNFSF10, SPRED2, CBR3, FABP4, TRIB2, RGCC

Gene set: BRD-K83213911_PF 750_SKMEL28_6.0_h_80.0_um
